SARS-CoV_60Hour_23935999_GSE47960
Homo sapiens, Harmonizome dataset GEO Signatures of Differentially Expressed Genes for Viral Infections

Study: GSE47960
Link: http://www.ncbi.nlm.nih.gov/geo/query/acc.cgi?acc=GSE47960
Set type: virus perturbation
Association: gene-virus associations by differential expression of gene following viral infection
Measurement: gene expression by microarray

Increased expression (300):
GHRLOS, KIF19, GGA1, DTNBP1, IFITM3, VOPP1, TMOD4, NOD2, FOSB, FOS, HEMK1, SUPT7L, LOC727916, LMBR1L, TGIF2, WASH2P, DNAH10, HERC2P2, ZNF550, IRF9, CD109, HTR7, KPNA4, NPAS2, TNFRSF25,
TCAP, CCNL2, TNF, KDM6A, PAPLN, C1orf174, L3MBTL1, DIMT1, PLCH2, RAB24, FADS2, IFITM1, MPP3, FOXA2, PLEKHO1, YRDC, IFITM4P, CAMSAP1, TMEM139, MDK, ACOX3, WDR90, STING1, PIGG, DHX58,
ABCC5, KRT23, DUX4, GFOD2, SRSF6, CACNG4, MX1, MMD, RBMS2, CALR, IFI44L, IL36R, BNIP2, ERO1A, AFG3L1P, SPATS2L, YY1AP1, YTHDC1, USP6NL, GPR39, BNC1, RNF149, IL4I1, ZNF133, ITGA5,
HLA-H, NXF1, TOR1B, NXT1, DUSP16, SLC45A3, TAP1, WDR5, PLAU, CCNJL, FYB1, HERC6, NUP98, MESP1, TCAF2, LOC399491, P3H1, ISG20, TJP1, ZNF250, TMED10, ZNF532, DCP1A, P4HTM, RBP1,
MOSMO, HELZ, TGFBI, TNFRSF10B, OASL, PPP2R2A, TGIF1, MYO1F, PILRB, TNNT1, IFI27, HLA-C, FLJ31715, CLMN, STK36, CORO7, SS18L1, SLC25A37, DISC1, KLF11, DUSP1, RCN1, GSTP1, CDR2, ATOSA,
MT1A, RAB34, RRP1B, LAMP3, MGLL, IFIT1, CPD, INF2, COL7A1, FYRD1, GSN, SLC7A5, PLEKHG5, SETDB1, IFNAR1, CBFB, PCGF5, EFTUD2, TNRC18, TBC1D22B, ATXN1, CFAP74, PDIA5, TNFSF10, SOCS3,
GTPBP2, DUSP3, SLC28A1, RGS20, AHSA2P, STAT2, PARP12, ENO3, KDR, ARHGAP27P1, PLA2G4C, RRN3P1, SLC41A2, NPEPL1, MMP25, CHMP6, KLHL29, CSRNP2, RNF217, PNKD, SAP25, TNKS, SMOC1, FLJ32790, HOMER3,
KLHDC7B, HYOU1, CLDN9, KCNK15, QSER1, TMEM140, AKAP8, SPRING1, SLC35F2, LOC401127, RRP7BP, GPNMB, DIP2B, LOC100133920, AVIL, LOC729737, ZMAT3, BCL3, SF1, LOX, PARD6G, NUPR1, ABLIM3, PCSK5, THSD1,
RFX2, TTPAL, LAMB1, RFTN1, BIK, FEM1B, PPP6R2, LRRC45, FHIP1B, ARL16, ENTR1, SAP130, RNF11, LAMC2, ASB7, TIGD3, UBAP1, FAM193B, DHX36, KRT19, CFAP184, DCLRE1C, PAOX, NEK8, TLCD3A,
TMSB10, JAZF1, IER3, AOC3, PILRA, PLK3, LINC00674, MICAL1, IGLL1, SEMA7A, KRT86, ALS2CL, TRIM22, MELTF, DAPK2, H3-5, GSPT2, REC8, C1orf122, ISG15, FNBP1, TTLL4, CCDC17, CROCCP2, CXCL10,
CLCF1, OAS3, PPP2R5B, OSBPL3, WDR91, IFI6, EHD4, FRAS1, CERS4, ZNF750, RASD1, SPIRE1, BLTP3A, PDE2A, MT1X, TM9SF4, STOM, ANKRD10, FBXW11, C6orf62, FOXA1, CIRBP, HERC5, UBQLNL, SPTB,
MARCKS, NPC1L1, TNFAIP1, LATS2, FSTL1, FAM86FP, RASAL1, SPPL3, LOC284837, PRICKLE4, IDS, HLA-E, TRIB3, RAC2, IFITM2, ZNF592, PLEKHG1, CXCL11, GLCCI1, RASA1, NLRX1, SHFL, MIAT, ZC3HAV1, SWAP70

Decreased expression (300):
RPS7, SIRT5, ARMC10, RPL36A, PRDX6, CYCS, TSPAN31, DET1, VWA8, UROS, CA5B, PTEN, ANKHD1, FAABTP, HADH, PRPF4, MTRFR, DLAT, GALNT11, DHFR2, PIGC, TRIM33, COPA, RPL21, ZNF16,
XPNPEP3, PSME1, LIAS, COQ6, ST6GALNAC6, CYP20A1, TFDP2, COA4, ARB2A, DCAF16, FAM162A, IMP3, USP39, FAHD1, ZNF132, SLC25A12, FAM149B1, LIFR-AS1, LRP6, CDC42BPA, PPA2, ANKRD13A, NACA2, TSR1, SEPHS2,
GTF2A1, ABCB10, AGR2, XPO7, TMEM14C, MKRN1, RAB5IF, GEMIN5, IMMT, SOX2, EPB41, RPL14, PARN, TK2, MRPL35, SLC25A5, NUP43, ADGRA3, TMCC1, SVOPL, DHFR, GK5, KANSL1-AS1, CYP2U1, SUOX,
PATJ, ZNF554, TRIM52, P2RX4, FGGY, UBAC1, SECISBP2L, DDX6, KLHL27, CMC1, TP53I13, EDARADD, YPEL2, SMYD3, RRAGB, HPRT1, COMMD7, RPL5, HEATR5B, ARIH1, NFATC3, RPL22, CBX1, TMEM70, PA2G4,
ISY1, DHRSX, LOC100132167, LOC283788, LSG1, PRKAR2A, SBDS, KCMF1, TMEM101, PLPBP, METTL2B, TP53TG3, YIPF2, TCF4, ZCCHC4, TAF7, HACD2, ZNF664, SORD, HMGCL, SPTLC2, CEACAM7, SLC17A5, FMC1, MAGT1,
ZNF641, MTLN, SNHG7, RAG1, USP4, THRA, RALGPS1, NOL7, MCM4, LOC100506098, UQCRC2, AK2, FIP1L1, HFE, TSPAN6, HIGD1A, HADHA, EIF3H, IL6ST, GYG1, RNF144B, ICA1, TAF1L, KLHL15, RAB13,
TBCC, SNX1, ARIH2OS, ADAT1, WASHC2C, NDUFS2, EXT2, ZMAT2, SEC63, GTF3C6, FGD5-AS1, TOB1-AS1, RPL9, PMPCB, DNAJC3-DT, MAPK14, TMEM192, SURF6, DMAC2, PSME3IP1, ARHGEF6, RNF185, RPS3A, TIMELESS, MRPS9,
GALR2, MDH1, URM1, PDE12, RIMS2, PIK3R3, ELP3, PHF20, YBEY, RPL34, MPC1, PTPN11, SEPTIN6, CIAO2A, RRAGA, ZCCHC17, MRPL22, ZNF197, MPHOSPH8, USP48, PMFBP1, UBXN7, ALDH9A1, ZNF236, RB1,
TMEM128, SNHG32, RNF130, GRPEL1, BOD1, NCBP2, GABPB1-IT1, MCMBP, NDUFB6, UFD1, IST1, WDFY3-AS2, GATC, ZMYND11, EEF1A1, APPL1, PSEN2, TAF1, DDX24, MYH10, TMBIM6, SULT1A1, ERO1B, HSD17B12, SECISBP2,
FAM13B, SERPINB11, WDSUB1, HSPA9, EBPL, RPL11, WIF1, RMND1, NDUFAB1, DOLPP1, PAGR1, LOC100506990, POLE4, COA8, ATP5PB, COPS9, LOC100506100, ANKRD17, CTH, ZNF818P, RACK1, PHB1, TJP2, RBM17, SEPTIN3,
ZNF621, NDUFB4, SUCLG1, MIMS2, ZNF610, SMARCD2, LOC100133050, DDX42, TXNRD1, NDUFC2, CHTF8, UTP20, HACD3, DGUOK, MIA2, ZNF875, NUCKS1, LINGO1, STRBP, TMEM209, AKR7A2P1, ZKSCAN4, PIGX, SINHCAF, ATP5F1A,
ALDH3A2, H4C12, FKBP4, ANP32D, COX14, ANKRD50, INIP, CCDC43, UGT2B17, USP27X, B4GALT4, WARS2, DLEU1, CHCHD2, CARNMT1, LSM6, GEMIN8P4, CHCHD1, THRAP3, PIGH, NSF, RPLP1, CYB5D2, ENTPD4, SRD5A1
